Organism: Homo sapiens
Source: Harmonizome dataset Tahoe Therapeutics Tahoe 100M Perturbation Atlas
Set type: drug perturbation
Association: gene-drug perturbation associations by differential expression of gene following drug perturbation
Measurement: gene expression by RNA-seq

Increased expression (100):
- NFATC2 (nuclear factor of activated T cells 2)
- POTEF (POTE ankyrin domain family member F)
- MYOF (myoferlin)
- B2M (beta-2-microglobulin)
- CD44 (CD44 molecule (IN blood group))
- STC1 (stanniocalcin 1)
- CLU (clusterin)
- HSP90AB1 (heat shock protein 90 alpha family class B member 1)
- ANXA1 (annexin A1)
- ENO1 (enolase 1)
- MBNL2 (muscleblind like splicing regulator 2)
- HSP90AA1 (heat shock protein 90 alpha family class A member 1)
- FTH1 (ferritin heavy chain 1)
- KTN1 (kinectin 1)
- TGM2 (transglutaminase 2)
- KRT17 (keratin 17)
- LDHA (lactate dehydrogenase A)
- ARRDC3 (arrestin domain containing 3)
- SMAD3 (SMAD family member 3)
- NPM1 (nucleophosmin 1)
- SERINC3 (serine incorporator 3)
- APLP2 (amyloid beta precursor like protein 2)
- MBNL1 (muscleblind like splicing regulator 1)
- DSCAM (DS cell adhesion molecule)
- EEF1A1 (eukaryotic translation elongation factor 1 alpha 1)
- DSTN (destrin, actin depolymerizing factor)
- HSPD1 (heat shock protein family D (Hsp60) member 1)
- ANO6 (anoctamin 6)
- ESYT2 (extended synaptotagmin 2)
- RFX2 (regulatory factor X2)
- FNDC3B (fibronectin type III domain containing 3B)
- ATF4 (activating transcription factor 4)
- ITGA2 (integrin subunit alpha 2)
- HSPA8 (heat shock protein family A (Hsp70) member 8)
- SET (SET nuclear proto-oncogene)
- BNIP3L (BCL2 interacting protein 3 like)
- RPS12 (ribosomal protein S12)
- ANKRD28 (ankyrin repeat domain 28)
- ANGPTL4 (angiopoietin like 4)
- TOP2A (DNA topoisomerase II alpha)
- TXNIP (thioredoxin interacting protein)
- IFIT2 (interferon induced protein with tetratricopeptide repeats 2)
- RPL23 (ribosomal protein L23)
- FNIP1 (folliculin interacting protein 1)
- TPX2 (TPX2 microtubule nucleation factor)
- MT2A (metallothionein 2A)
- PPP1R15A (protein phosphatase 1 regulatory subunit 15A)
- CENPF (centromere protein F)
- SIK3 (SIK family kinase 3)
- EIF4G2 (eukaryotic translation initiation factor 4 gamma 2)
- HSP90B1 (heat shock protein 90 beta family member 1)
- SLK (STE20 like kinase)
- TPM3 (tropomyosin 3)
- SEPTIN9 (septin 9)
- GPRC5A (G protein-coupled receptor class C group 5 member A)
- ERRFI1 (ERBB receptor feedback inhibitor 1)
- HIVEP2 (HIVEP zinc finger 2)
- PCBP2 (poly(rC) binding protein 2)
- TLN1 (talin 1)
- SFTPA2 (surfactant protein A2)
- HNRNPDL (heterogeneous nuclear ribonucleoprotein D like)
- PMAIP1 (phorbol-12-myristate-13-acetate-induced protein 1)
- JMJD1C (jumonji domain containing 1C)
- LNPEP (leucyl and cystinyl aminopeptidase)
- GOLGB1 (golgin B1)
- CALR (calreticulin)
- ARHGAP21 (Rho GTPase activating protein 21)
- RPL12 (ribosomal protein L12)
- ADM (adrenomedullin)
- ANKH (ANKH inorganic pyrophosphate transport regulator)
- RACK1 (receptor for activated C kinase 1)
- TBC1D8 (TBC1 domain family member 8)
- RSAD2 (radical S-adenosyl methionine domain containing 2)
- CTNNA1 (catenin alpha 1)
- SLC5A3 (solute carrier family 5 member 3)
- TES (testin LIM domain protein)
- IGFBP6 (insulin like growth factor binding protein 6)
- RPS13 (ribosomal protein S13)
- SLC2A1 (solute carrier family 2 member 1)
- WWTR1 (WW domain containing transcription regulator 1)
- DUSP6 (dual specificity phosphatase 6)
- UBC (ubiquitin C)
- DNAJA1 (DnaJ heat shock protein family (Hsp40) member A1)
- RAD21 (RAD21 cohesin complex component)
- DIAPH1 (diaphanous related formin 1)
- RPS6KA3 (ribosomal protein S6 kinase A3)
- IFIT3 (interferon induced protein with tetratricopeptide repeats 3)
- RFX3 (regulatory factor X3)
- SLTM (SAFB like transcription modulator)
- SQSTM1 (sequestosome 1)
- RPS19 (ribosomal protein S19)
- HNRNPR (heterogeneous nuclear ribonucleoprotein R)
- VMP1 (vacuole membrane protein 1)
- IDS (iduronate 2-sulfatase)
- SLC2A3 (solute carrier family 2 member 3)
- KRT6A (keratin 6A)
- RPS8 (ribosomal protein S8)
- TPI1 (triosephosphate isomerase 1)
- KLF5 (KLF transcription factor 5)
- YWHAE (tyrosine 3-monooxygenase/tryptophan 5-monooxygenase activation protein epsilon)

Decreased expression (100):
TIMP3, CD55, IL1RAPL1, FLNB, SULF1, NDRG1, DPYD, DDX60L, HSPG2, MTSS1, AHNAK, PODXL, PALM2AKAP2, IGF2, ZMYND8, TPT1, HERC4, PHLDB2, CDH11, ABI3BP, MECOM, LAMA5, ANO1, KCNMA1, ADAMTS6,
PDE4D, RAI14, PSD3, THSD4, EPB41L1, HIVEP3, ZEB1, DDX17, TNS3, SULF2, SLC35F3, FUT8, UTRN, ACTN4, RBM39, FLNA, ADAMTS16, HMGA2, EIF4G3, LAMC2, BCAR3, ERGIC1, MEF2A, RABGAP1L, PDLIM5,
RRBP1, THBD, SMYD3, PALLD, C4BPB, TBC1D22A, SOX5, RAD51B, PARP4, MEIS2, LAMB3, DUSP5, ABCA1, ASAP2, FOSL1, ANKRD11, COL4A5, ETS1, N4BP2L2, SLCO4A1, COL17A1, OXR1, CUX1, GNAS, MPRIP,
BCL2L1, SCD, ITGBL1, DGKH, CALB1, CDK6, NAMPT, RIGI, LDLR, OSMR, ITGA3, MUC5AC, KIAA1549L, ITGB4, RCOR1, TPM4, EGFR, DENND1A, PTPRB, KCNK1, MYO10, CPEB2, EXOC6B, HMGA1, NPAS2

Gene list: Torkinib_Hs 766T
Torkinib perturbation in Hs 766T cell line (Tahoe Therapeutics)
